Organism: Homo sapiens
Source: Harmonizome dataset Tahoe Therapeutics Tahoe 100M Perturbation Atlas
Set type: drug perturbation
Association: gene-drug perturbation associations by differential expression of gene following drug perturbation
Measurement: gene expression by RNA-seq

Increased expression (100):
- GAPDH (glyceraldehyde-3-phosphate dehydrogenase)
- ZC3HAV1 (zinc finger CCCH-type containing, antiviral 1)
- FNDC3B (fibronectin type III domain containing 3B)
- SPAG9 (sperm associated antigen 9)
- MACF1 (microtubule actin crosslinking factor 1)
- SREK1 (splicing regulatory glutamic acid and lysine rich protein 1)
- ERO1A (endoplasmic reticulum oxidoreductase 1 alpha)
- CCDC88A (coiled-coil and HOOK domain protein 88A)
- HERC4 (HECT and RLD domain containing E3 ubiquitin protein ligase 4)
- WAC (WW domain containing adaptor with coiled-coil)
- BASP1 (brain abundant membrane attached signal protein 1)
- NFKBIA (NFKB inhibitor alpha)
- ELL2 (elongation factor for RNA polymerase II 2)
- CSNK1A1 (casein kinase 1 alpha 1)
- ESYT2 (extended synaptotagmin 2)
- ENO1 (enolase 1)
- PPFIBP1 (PPFIB scaffold protein 1)
- PHLDB2 (pleckstrin homology like domain family B member 2)
- HNRNPA2B1 (heterogeneous nuclear ribonucleoprotein A2/B1)
- CTNNA1 (catenin alpha 1)
- ITGB1 (integrin subunit beta 1)
- BIRC3 (baculoviral IAP repeat containing 3)
- MYH9 (myosin heavy chain 9)
- CAPRIN2 (caprin family member 2)
- HSP90AB1 (heat shock protein 90 alpha family class B member 1)
- APLP2 (amyloid beta precursor like protein 2)
- NFAT5 (nuclear factor of activated T cells 5)
- YBX3 (Y-box binding protein 3)
- ERBIN (erbb2 interacting protein)
- AKAP12 (A-kinase anchoring protein 12)
- TXNIP (thioredoxin interacting protein)
- PYGL (glycogen phosphorylase L)
- DSCAM (DS cell adhesion molecule)
- AKAP9 (A-kinase anchoring protein 9)
- MBNL2 (muscleblind like splicing regulator 2)
- PPP1R15A (protein phosphatase 1 regulatory subunit 15A)
- GSK3B (glycogen synthase kinase 3 beta)
- ASAP1 (ArfGAP with SH3 domain, ankyrin repeat and PH domain 1)
- HIVEP2 (HIVEP zinc finger 2)
- EGFR (epidermal growth factor receptor)
- FLNB (filamin B)
- KIF5B (kinesin family member 5B)
- EXOC4 (exocyst complex component 4)
- TOP2A (DNA topoisomerase II alpha)
- CEP250 (centrosomal protein 250)
- MBNL1 (muscleblind like splicing regulator 1)
- LMO7 (LIM domain 7)
- MAP4K4 (mitogen-activated protein kinase kinase kinase kinase 4)
- KDM6A (lysine demethylase 6A)
- NEDD4L (NEDD4 like E3 ubiquitin protein ligase)
- ITGA2 (integrin subunit alpha 2)
- BIRC6 (baculoviral IAP repeat containing 6)
- AKAP13 (A-kinase anchoring protein 13)
- CD55 (CD55 molecule (Cromer blood group))
- DST (dystonin)
- FNDC3A (fibronectin type III domain containing 3A)
- NAV2 (neuron navigator 2)
- CRIM1 (cysteine rich transmembrane BMP regulator 1)
- EPB41L2 (erythrocyte membrane protein band 4.1 like 2)
- SASH1 (SAM and SH3 domain containing 1)
- CDK19 (cyclin dependent kinase 19)
- ANKRD36 (ankyrin repeat domain 36)
- RB1CC1 (RB1 inducible coiled-coil 1)
- TBC1D23 (TBC1 domain family member 23)
- HNRNPC (heterogeneous nuclear ribonucleoprotein C)
- DOCK4 (dedicator of cytokinesis 4)
- CHD7 (chromodomain helicase DNA binding protein 7)
- WNK1 (WNK lysine deficient protein kinase 1)
- ARID2 (AT-rich interaction domain 2)
- RUNX1 (RUNX family transcription factor 1)
- TBL1XR1 (TBL1X/Y related 1)
- PRKCE (protein kinase C epsilon)
- APP (amyloid beta precursor protein)
- UGCG (UDP-glucose ceramide glucosyltransferase)
- P4HB (prolyl 4-hydroxylase subunit beta)
- ANXA2 (annexin A2)
- SLC2A3 (solute carrier family 2 member 3)
- MGAT5 (alpha-1,6-mannosylglycoprotein 6-beta-N-acetylglucosaminyltransferase)
- RBM33 (RNA binding motif protein 33)
- LOC102724023 (glutamine amidotransferase class 1 domain containing 3B)
- RSF1 (remodeling and spacing factor 1)
- SYNGAP1 (synaptic Ras GTPase activating protein 1)
- MCTP1 (multiple C2 and transmembrane domain containing 1)
- PHC3 (polyhomeotic homolog 3)
- TAOK1 (TAO kinase 1)
- MPRIP (myosin phosphatase Rho interacting protein)
- YWHAZ (tyrosine 3-monooxygenase/tryptophan 5-monooxygenase activation protein zeta)
- DARS1 (aspartyl-tRNA synthetase 1)
- INTS6 (integrator complex subunit 6)
- EZR (ezrin)
- RICTOR (RPTOR independent companion of MTOR complex 2)
- NR3C1 (nuclear receptor subfamily 3 group C member 1)
- CEP295 (centrosomal protein 295)
- NPAS2 (neuronal PAS domain protein 2)
- DYNC2H1 (dynein cytoplasmic 2 heavy chain 1)
- OXSR1 (oxidative stress responsive kinase 1)
- CUL5 (cullin 5)
- HBS1L (HBS1 like translational GTPase)
- TRIM44 (TRIM family member 44)
- GFPT1 (glutamine--fructose-6-phosphate transaminase 1)

Decreased expression (100):
HSP90B1 TMSB10 VIM SEMA4B MBD5 RPL35A HSPA5 GNAQ HMGA2 EIF4G2 S100A10 NFE2L2 UBB TPT1 ARID4B RPL4 ETF1 LARP1 RPLP1 GBE1 CEP95 EIF1 FBXL2 EGR1 PPFIA1
RRBP1 GPC5 DSTN TP53 REST LOC112694756 KMT2A ANGPTL4 RPL34 TOMM20 TGFBR2 CEP57 AKAP8L ANKHD1 GPC6 CCT4 ARID4A TNFRSF10B SNX14 IFITM3 SLC25A37 XRN1 WAPL ANKRD12 TOMM7
DNAAF9 DLG1 DNAH14 DHDDS EMSY SUPT3H TIMP1 SLC16A3 SYNRG SP100 CFDP1 ZBTB20 CANX RPS21 IGF2 CREBBP CAVIN1 HLA-C ACSS2 ARF1 AHI1 SKIL RPL7A PDSS2 MRC2
NDRG1 TBL1X APPBP2 MYDGF PARK7 S100A9 PSMB7 ATXN1 NOP58 FAM3C GMDS TUBB6 TBC1D8 RPL27A CCDC138 MXI1 CD58 PURB LDHA NTN4 NEMF KDM4C DDX18 OSBP ETFA

Gene list: Methylprednisolone succinate_SW 1271
Methylprednisolone succinate perturbation in SW 1271 cell line (Tahoe Therapeutics)
